Organism: Homo sapiens
Source: Enrichr library Sciplex Drug Perturbation Signatures 2025
Set type: genes differentially expressed after treatment with a drug or compound
Resource: https://jaspar.elixir.no/

Up-regulated or higher (497):
DPP8, APOD, BCLAF1, TRAPPC6A, KDM5B, MACROD1, APRT, PABPC1, RCOR1, SDC4, MRPS34, EEF1D, TMOD3, HNRNPC, MB21D2, RPH3AL, FBXL20, SUMO2, ASXL2, SLC71A2, CHN1, SLC25A24, EIF4B, TPD52, COMMD1,
PIK3R1, PRICKLE2, DDX24, KIAA1217, PPP6R3, EEF2, TPT1, PUS7, ZNF142, MRTFA, SGPP1, RNF213, TACC1, RPL23A, PSMB5, TRIM44, TPM4, ARL6IP1, RNF130, DDX54, PIP5K1A, QSER1, ABL1, CARHSP1, PTGES3,
PTPRJ, H3-3B, KDM2B, GDI2, PITPNC1, LAMA5, BZW2, ATG10, IP6K1, ERN1, NUSAP1, GTF2H3, MICAL3, ZNF609, COX8A, RNASE12, CCNI, BMPR2, OLA1, NTN1, PPIB, POTEF, PFN1, CDV3, SNX27,
KDM1A, AAGAB, SLC25A21, VCL, NSA2, RPL11, RTN4, YY1AP1, FNBP4, TFF1, ENSA, ATP13A3, GNAS, CDC42BPB, ARIH1, SLC19A1, INPP5A, RABL6, USP4, SCMH1, KAT6B, EEIG1, PRLR, GALNT11, HIF1A,
SLC44A1, ITGA2, FUBP1, NOL11, ZNF710, ZNF43, FGD4, HMMR, MRS2, HS6ST3, ZNF644, PPP3CA, FBXW11, ANKRD28, EDEM3, RPL6, NRIP1, IFI6, PRPF40A, CTNND2, QRICH1, CTNNA1, KIAA0319L, TMEM164, TELO2,
RPL41, ATP5MC2, RPS19, COG7, DIP2C, MYO10, MYO5C, RPS4X, MRTFB, ATG4B, HACL2, RNF38, CYB561, JARID2, RBMX, EPS15L1, SRPK2, GGA2, RHOBTB3, EDF1, GPRC5A, SETDB1, HERC1, BRWD1, SPIDR,
MFAP3, NEK7, SMARCA4, BTBD9, COQ4, MYH9, BMP7, ACBD3, NUDCD3, POLA1, SLC38A12, BCAS2, GTF2I, RPL26, TRIM33, ADGRG6, EEF1A2, VAV2, CA12, KPNA4, NEBL, LDLRAD4, XPO6, PCYOX1, ACTG1,
FLNB, AGAP3, PPP2R2C, ACTN4, STARD13, DYNC2I2, ARTN, MBTD1, SF3B3, DGKH, SLC30A5, TTL, MARK3, VWA8, RBM33, NUP107, ZDHHC9, SLC25A13, ZNF33A, ZMYND8, MYL6, LSR, USP33, ILF3, WWC1,
GCN1, MSI2, HNRNPF, LONRF2, BASP1, AP2B1, GLI3, SH3D19, MOGS, SIPA1L2, LSM2, SAP130, PPP1R13L, UQCRH, HMG20B, PSPC1, RPS28, NEMF, SEC31A, WDR20, MED13L, KRT18, LRP1B, RRP7A, SFXN1,
VPS4A, UTRN, RAB10, DAD1, AMBRA1, ARMC1, ANP32A, SRFBP1, KMT2C, DCAF5, HACE1, MIDEAS, KPNA6, PGCKA1, RBBP4, ANO10, EVL, CHD4, LCLAT1, ZNF652, LRCH1, LATS2, CCND1, SHISA9, MLPH,
SPG7, EGR3, GDNF, SREBF2, RCC2, PTK2, TASP1, PRKDC, N4BP2L2, MTPN, APPBP2, DSTN, SUCO, GAPDH, CYRIB, TAF4, SPTLC2, UBE4B, LIN9, PARK7, RAVER1, TMEM168, ZMYM5, UBAP2, CAPNS1,
PALLD, NSUN4, NT5C2, LRIF1, BAZ1B, SRGAP1, CALM2, ITGB5, GNAQ, CCDC57, PREX1, MRRF, BUB3, DNMBP, RPL8, PNPT1, ATXN3, IQCE, NSD2, MBNL1, FMN1, ROCK1, WWP2, SLTM, NECTIN2,
TRIM37, ZNF429, CAP1, SQLE, CTTN, GNB1, STX6, HSP90AB1, MLEC, SVIL, YWHAE, NFATC3, RPL10A, ERC2, MADD, RPS15, RPL37, TMEM44, BTBD7, PA2G4, MYO9A, DPH6, HELZ, MTCH2, YWHAB,
BSG, EIF2AK3, EIF6, PITRM1, ALG8, CNOT1, SOS1, RPL35, TIAM1, VPS72, ATP5F1D, RPL18A, UTP18, ZNF217, RPS29, YIPF4, YWHAZ, MGST1, BRCA2, PHACTR2, PTOV1, PGR, MRPL13, DUSP16, TTC3,
RPS21, UBR5, GLRA3, BCAS1, KCNK6, ZNF516, CTCF, ARF1, ATXN7, PRTG, ANKIB1, IL10RB, NCAPD2, ATP2C1, SSH2, EPB41L2, AREG, FTO, KLHL22, WDR59, RPS14, CNOT6L, CTSD, NUP153, RANBP10,
RPL37A, UBXN4, UBE2D2, RPL5, DHX9, TUBGCP2, PKM, ZZEF1, TRIP12, SPTBN1, NT5C3A, KDM4B, EPS15, TMSB10, PERP, HACD3, TBL1XR1, NEO1, DDHD1, FREM2, DNAJB6, KRT8, LITAF, PAWR, PRKAR2A,
CCM2, UBL3, DAAM1, RREB1, HACD1, RAB7A, IREB2, CCNB1, CLDN4, PTPRA, SMIM14, TIMP2, URGCP, FAM133B, RCL1, MTDH, FUT8, CDK12, POLG2, CRIM1, ILF2, LMBR1, RPLP0, TSG101, ZFAND3,
CCDC12, HSCB, RBM47, TMEM178B, CFDP1, CSDE1, TACSTD2, XRCC4, DLG5, TNPO2, PTPRK, GANAB, WSB1, MAPK6, ATP1A4, UBA52, FOXA1, TKT, RPL39, MLLT3, CDC42SE2, ATP5MF, RPS9, RPL28, ERP44,
NHSL1, S100A11, RRAS2, LPP, SNX29, CRTC1, BICD2, NAA25, CAPZB, UBE2E2, FHIP1A, GLG1, GINM1, FAM168B, CREB3L2, SHC4, INTS2, ZNF786, FLNA, NEDD4L, ZNF718, RPL30, QRSL1, B4GALT1, ARFGEF2,
RAB1A, SARS2, PLEKHB2, RPS17, RPS12, LRRC1, DNAJC5, ATP6AP1, XRCC5, UBE2G2, PTPN14, LOC102724023, RUSC2, MYOF, CNKSR3, CERT1, FAXDC2, NRF1, LAMC1, TNRC18, LRPPRC, OSBPL1A

Down-regulated or lower (499):
ABCC5, ABHD2, ACACA, ADAM10, ADAMTS19, ADCY1, ADGRV1, AFF4, AFG2A, AGO2, AKAP10, AKAP11, AKAP8, AKAP8L, ANKLE2, ANKRD11, ANKRD12, ANKRD17, ANKRD50, ANXA2, AP1G1, APBB2, APLP2, ARFGEF1, ARFIP1,
ARHGAP35, ARHGEF28, ARID4A, ARL15, ASF1B, ASH1L, ASPM, ASTN2, ATAD2, ATG12, ATOSA, ATP11C, ATP2A2, ATP6V0A1, ATP9A, ATXN1, ATXN2, BACE1, BAZ1A, BAZ2B, BCAP29, BCAS3, BCAS4, BCL2, BICDL1,
BIRC6, BPTF, BRAT1, BRD4, CACNA1C, CADPS2, CALM1, CAPZA1, CAV1, CCDC6, CCNT1, CCSER1, CCT2, CDC27, CDC73, CDH18, CDK13, CDK19, CDK5RAP2, CEACAM5, CENPP, CEP135, CEP350, CHD6, CHD8,
CHFR, CHLSN, CLASP1, CMC2, COA1, COL12A1, COL4A5, COL5A1, CORO1B, COX6C, CREBBP, CRTC3, CUEDC1, DCAF7, DCDC2, DCTN5, DDX27, DDX6, DEK, DEPDC1B, DHRS7B, DHTKD1, DIDO1, DNAH14, DNAJC1,
DNAJC13, DPY19L4, DPYD, DRAP1, DSPP, DTNB, DYNC1H1, DYNC1LI1, EEA1, EIF1, EIF3K, EIF4G3, ELOVL2, ELP3, EMC3, EMP2, EP300, EPHA4, EPHA6, EPHA7, ERBB4, ERCC6, ERMP1, ERO1A, ESCO1,
ESR1, ESRP1, ETFA, EVI5, FBXO33, FHIT, FKBP1A, FNDC3B, FOXO3, FOXP1, FOXRED2, FRMD5, GABPB2, GALC, GAN, GAPVD1, GATA3, GDE1, GFRA1, GID8, GLCCI1, GLO1, GNA14, GNGT1, GOLGA4,
GOLGB1, GOLPH3, GON4L, GPHN, GPR137C, GPSM2, GREB1L, GRHL2, GRID1, GRIK5, GRN, GSE1, GTF2IRD1, GTF3C2, GULP1, H2AC6, H4C3, HADHA, HCFC1, HDAC2, HEATR5A, HEATR6, HECTD1, HELLS, HIBADH,
HIPK1, HIPK2, HLTF, HMCN1, HNRNPD, HNRNPU, HOMER2, HPS5, HS3ST3A1, HSP90AA1, HSPB1, IDH2, IGF1R, IGFBP5, IPO7, IPO9, IQGAP1, IRAK1, KANSL3, KCTD3, KDM2A, KHDC4, KIAA0232, KIF13A, KMT2A,
KMT2E, KRCC1, KRT19, LAPTM4A, LARGE1, LGALS8, LMAN2, LNPEP, LRBA, LRPAP1, LRRC58, LTBP1, LTO1, LUC7L3, LYPD6, MACC1, MACROD2, MAGED2, MALRD1, MAN1A1, MAN1A2, MAP4K4, MARK4, MAST4, MASTL,
MBD5, MBOAT1, MCCC2, MED13, MEF2A, MICU2, MINDY2, MIS18BP1, MKI67, MKLN1, MMS19, MPG, MPHOSPH9, MPP2, MYH14, MYL12A, MYO6, NAALADL2, NAPEPLD, NBEA, NBEAL1, NCAM2, NCOA3, NCOA5, NCOA6,
NCOR2, NECAB1, NFIB, NIPAL2, NMD3, NOL10, NOL4L, NOS1AP, NOTCH2, NPDC1, NPLOC4, NRG3, NUDCD1, NUFIP2, NUP160, NXNL2, OGDH, OSBPL10, OSBPL8, PACS1, PAFAH1B1, PALS1, PARD6B, PBRM1, PBX1,
PBX3, PCDH7, PCLO, PDE7A, PDS5B, PHACTR4, PHIP, PHTF1, PICALM, PKMYT1, PKN2, PKP4, PLCB1, PLCB4, PLXDC2, PMEPA1, PNISR, PNKP, POGZ, PPA2, PPDPF, PPIC, PPM1G, PPM1H, PPP1R12A,
PPP1R12B, PPP2R3C, PPP2R5C, PPP2R5E, PPP4R3A, PRDM4, PRKCSH, PRMT2, PRPF8, PRR11, PRRC2B, PRRC2C, PTPN3, PTPN9, PTPRF, PUM2, R3HDM1, R3HDM2, RAB14, RAB6A, RABEP1, RABGAP1, RABGEF1, RAD21, RAD51C,
RALGAPA2, RAP1A, RASSF8, RBL2, RBM15, RBM25, RC3H1, RDH11, RDX, REST, REXO4, RGS6, RHOA, RMND5B, RNASEK, RNF115, RNF13, RNF216, RNF34, RNF43, ROCK2, RPL12, RPL27A, RPL34, RPL4,
RPLP1, RPRD2, RSF1, RUNX1, RUVBL1, SAE1, SAMD12, SASH1, SBF2, SCAPER, SCD5, SCFD2, SCUBE2, SEC11A, SEC23B, SEC61A1, SEMA3C, SENP5, SERF2, SERINC5, SERPINA3, SESN1, SETD1B, SETD2, SETD5,
SHANK2, SIL1, SIPA1L3, SKA2, SLC16A6, SLC24A3, SLC25A2, SLC35F5, SLC39A6, SLC44A2, SLC6A14, SLC7A2, SLC9A2, SMARCC1, SMIM44, SMYD3, SNX14, SNX5, SNX6, SOX4, SPAG9, SPATA7, SPIRE1, SPOP, SPPL3,
SRBD1, SRP68, SRRM1, SRRM2, SSR2, STARD10, STIM1, STK24, STXBP5, SUMF1, SUPT16H, SUPT3H, SYNE2, SYNJ2BP, SYT1, SYTL2, TAF15, TAF3, TANC2, TANK, TBC1D15, TBC1D23, TBC1D5, TBC1D9, TCF12,
TCF25, TCTN3, TENT2, TERF2IP, TET2, THOC2, TINCR, TM9SF3, TMBIM6, TMCO1, TMEM135, TMEM64, TMTC2, TMX4, TNRC6C, TOP1, TOPBP1, TP53BP1, TRAPPC12, TRIM28, TRMT2B, TRPM7, TRPS1, TSC22D1, TTC17,
TUBB, UACA, UBE2E3, UBE2G1, UBN1, UBTF, ULK1, UNK, UQCR11, USP25, USP32, USP7, VAPA, VAV3, VDAC2, VKORC1L1, VMP1, VPS13A, VPS13B, VPS13C, VPS41, WASL, WDHD1, WDR62, WDR7,
WEE1, WWOX, WWP1, XBP1, XXYLT1, XYLT1, YAP1, YEATS2, YJU2B, ZBTB4, ZC3H18, ZCCHC2, ZFAND6, ZFP36L2, ZFR, ZHX3, ZIC1, ZNF292, ZNF566, ZNF708, ZNF789, ZNF800, ZNF804B, ZNRF1

Gene list: MCF7 UNC1999 10NM 24H
